Organism: Homo sapiens
Source: Enrichr library LINCS L1000 Chem Pert
Set type: genes differentially expressed after treatment with a drug or compound
Resource: https://clue.io/

Up-regulated or higher (50):
ADA, ADAM20, ADAP1, AGRN, AMDHD2, ANKRD12, ART3, ASB4, BTF3P11, BTNL2, C2CD5, C6orf62, CBLL1, CCNF, CD81, CDC14B, CLN3, COMMD4, CRISP1, CTRB2, CTSS, CYP51A1, DCAF6, DENR, DR1,
DYNC1LI2, FBXO11, FHL1, FRMPD1, GATA3, GFAP, GLP2R, HEMK1, HLTF, HNRNPL, IDUA, ILK, JUN, MROH9, NEDD4L, NOL7, NOTCH1, NPDC1, P2RY2, PKLR, PREPL, PROS1, SNCA, THAP11, TRIM13

Down-regulated or lower (57):
GABRR2, TM9SF3, ABHD5, COMMD8, CD55, GPAA1, CEP104, RAI14, VPS26C, IFT20, PGAM1, IPO9, BRCA2, KLHL27, ZWINT, JAG2, CDC42, PTPN21, PGRMC1, DTNA, DBR1, RELB, AP1S1, MTCL1, AASS,
MBTPS1, TANC2, TALDO1, ATP6V0A1, CCDC6, TUBB4B, HDC, PLA2G2E, ACSL5, HSPA1A, PRPF18, FUBP1, GJB3, PRG4, IPPK, PPP1R17, TIMM44, PSMA7, ITIH4, NUP42, AP1S2, KLHL23, PNMA2, CCDC81, ALDH6A1,
KLHL22, PIGH, ANK2, RENBP, SNTB2, CD163, ANGPT2

Set: CPC007 A549 24H-mls-0075347.0001-10.0
